Organism: Homo sapiens
Source: Enrichr library RNAseq Automatic GEO Signatures Human
Set type: genes differentially expressed between conditions of a GEO RNA-seq study

Up-regulated or higher (250):
AACS AAMP ABCA2 ABCC10 ABCC5 ABTB2 ACADVL ACAP3 ACSL1 ADCK5 ADGRA3 ADI1 ADM AFG3L2 AHCY AKR7A2 ANKRD33B AP000769.1 ARAF ATG2A ATP6V0D1 BAIAP3 BBLN BRD2 BSCL2
BSN C1orf226 CABLES2 CADM1 CAPN5 CD320 CD59 CD68 CD81 CEMIP2 CHCHD7 CHST2 CILP2 CIRBP CITED2 CKS2 CLGN CLTCL1 CNNM4 COQ10A COQ8A CPNE3 CREG1 CST3 CTNNAL1
CYP2U1 DAG1 DCUN1D2 DCXR DECR2 DGAT1 DGCR2 DGCR6L DHCR24 DHCR7 DYNLL2 EEF1D EEFSEC EFR3B EIF4A1 EIF4A3 ENSA EPHA2 EPHX1 EXOC6B FAM220A FAM222A FAM234A FAM3C FAM3C2P
FAM89B FASN FCGR1A FGFR3 FOXRED2 FTL G6PD GALE GAREM1 GCDH GCH1 GCLC GDF11 GFPT2 GGPS1 GNPTG GPHN GPS2 GPX4 GSR GSS GTF2A1 H2AC18 H2AC25 H2AC6
H2AC8 H2BC12 H2BC12L H2BC5 H3C10 H4C14 H4C15 H4C9 HDHD2 HES6 HEXD HEXIM1 HMGA1 HPCAL1 HS6ST1 HSPA12A HSPA1A HSPA1B ID2 IMPDH2 ING1 IRF7 ISYNA1 IZUMO4 JUND
KCNC3 KIAA0319L KLHL29 LAGE3 LARGE1 LBH LFNG LGMN LRPAP1 LRPPRC LRWD1 LUC7L MAFA MAPK8IP1 MAPK8IP3 MCRIP1 METRN MIDN MKNK2 MMP17 MPV17L2 MRPS6 MTRNR2L1 MTRNR2L6 MYCBP2
NADK NAGA NBEAL1 NCKIPSD NDRG1 NDST2 NECTIN1 NEO1 NHERF1 NHERF2 NPTXR NQO1 NUBP1 OCEL1 OGDH ORAI1 PABPC4 PANK3 PC PCSK5 PCYOX1 PCYT2 PEG10 PEPD PGRMC2
PIAS3 PIGH PIP5KL1 PITHD1 PITPNA PITPNM3 PLD3 PLPPR2 PNKP PNPLA2 POLG PPP1R12C PQBP1 PRKRA PTMA PTPN1 PTPRS PYGB QSOX1 RABIF RDH10 RDH13 RNASEH2C RND3 RP1-34B20.21
RP11-1212A22.4 RTL5 SCAMP3 SCAMP4 SDC2 SDR39U1 SEH1L SERPINE2 SH3GLB2 SLC25A1 SLC25A10 SLC25A37 SLC27A4 SLC33A2 SLC5A3 SLC6A8 SMIM10L2B SNX5 SPPL2B STIM2 SYNM TAF10 TARS3 TAX1BP3 TBC1D8
TECR TEX14 TEX2 TGM2 THOC6 TIMP1 TLCD1 TLN2 TM7SF2 TMEM38B TPRN TRIM28 TST TTLL12 TUBGCP6 TUFT1 UBE2D4 UBR3 UNC45A USP11 VASN ZBTB11 ZC3H10 ZER1 ZNF511-PRAP1

Down-regulated or lower (250):
FAM124B, APOBEC3B, PRUNE2, GNG11, ATP8B1, PTPN22, CLPP, MAGED2, COBLL1, MAST4, MVB12A, SENP1, HOMER3, BMX, DNMT3A, PRR29, MCPH1, LXN, RACGAP1, RP11-507K12.1, SDC3, GPX8, TMEM54, ZNF815P, PKN3,
RALA, STEAP1B, MED24, CCDC71L, PKIG, BCL6B, SLC37A1, FABP5, TRIM47, SIRPB2, KLHL6, ZNF532, ZBED1, SAMD9L, GASK1B, MGST1, ZC3HC1, AGAP2, KLHL4, PDE7B, RAPGEF4, RNF214, TBC1D30, PDCD1LG2, CRYBG1,
QRSL1, ANKRD28, ALKBH3, FANCD2, ACE, GRAP, BORA, VPS35L, SVIP, MLLT11, MOV10L1, PHETA2, BCAT1, TRIM21, AGTRAP, SHKBP1, RP11-322E11.6, CCNB1, RHOBTB1, PTCHD4, DCHS1, CC2D2A, HEXA, COL5A2, RIN3,
NYNRIN, INPP5D, GALC, CAV1, RAD51D, EMP3, PLK1, RASGRP3, FMO4, ITGA6, SPRY1, CHD3, ARHGAP24, TRIM6-TRIM34, FAR2, GPAA1P1, FGF16, TRIP6, TBKBP1, ABLIM1, NRP1, GALNT6, PGGHG, PAFAH1B3, RP11-544M22.13,
CRACDL, PALMD, THSD7A, LIMS2, ECSCR, ZMYND8, TNFRSF14, MARCKS, NEK3, MRPL15, THSD1, RAB27A, ZNF618, ADCY4, MZT2B, CXCL11, CD200, TLE5, CASP12, CYB561, MDFI, NFATC4, FILIP1, DPYSL3, GRIK5,
DDX60, SH3TC1, MYO5C, GUCY1A2, LRFN4, PGAP4, FERRY3, EIF2D, CILK1, CCDC9B, MSI2, PRORP, CPA3, PARP3, PEF1, HTR1B, NNMT, CARD6, CD109, CELF2, GJA5, FBLIM1, SYNE1, EXD2, TAL1,
CNTLN, CLEC1A, SNCA, DPP7, ELMO1, ANP32E, MSRB3, PHF19, DOCK10, EFEMP1, INSYN2B, MTMR2, BLOC1S1, NHSL2, CPNE5, SPATA20, MLIP, PLXNB3, PLEKHA4, PRKACB, GJA4, PRR11, MAPK3, VPS52, FABP5P7,
SORBS3, PTGFRN, DOK4, DIPK1B, BNC2, MILR1, PHACTR1, PREX2, TET2, RGS3, NUCB2, RFX8, KIF20A, PTPA, SPTBN2, MMRN1, TRAF3IP2, NSD1, PDGFRL, PTPRE, HSPB1, TM4SF1, ZNF827, PDLIM2, CREG2,
DBNDD2, NDUFC1, FRMD4B, NOX4, DBNDD1, ADAM19, LMO7, CDC42EP5, CALHM5, LSM3, HDAC8, CD276, PIGK, TLE2, GBP1, HMGA2, ERAP1, UFC1, ARHGAP4, TCERG1, TRIM22, LIMS1, SGCE, VAMP8, DEPDC1,
FAM204A, CEACAM21, IPO11, PTPRB, SPNS2, USHBP1, ACVRL1, MYOF, TOMM40L, GTF3C6, APOBEC3C, C1orf54, MECOM, VASH1, CTPS2, VEPH1, PON2, SMARCAL1, TNS3, KLHDC8B, XAF1, RAPGEF3, CSTPP1, DDX60L, GNB4

Gene list: Atheroprotective Jq1 Brd4 Endothelial GSE137500 1
Study: GSE137500
